# APTO-253_RPMI-7951

Organism: Homo sapiens
Source: Harmonizome dataset Tahoe Therapeutics Tahoe 100M Perturbation Atlas
Set type: drug perturbation
Association: gene-drug perturbation associations by differential expression of gene following drug perturbation
Measurement: gene expression by RNA-seq

APTO-253 perturbation in RPMI-7951 cell line (Tahoe Therapeutics)

Increased expression (100):
SP100, EXT1, HDAC9, HSP90AA1, HSP90B1, NFATC2, GBE1, STAT1, DCBLD2, VCL, SMAD3, KCNMA1, KPNA4, ZSWIM6, ZBTB38, ETS1, FNIP1, PTPN14, PMP22, CLIC4, PLEKHA4, IFI16, GLS2, ABL2, SLIT2,
FNDC3B, IMMP2L, TLE4, GOLGB1, SAMD9, WWTR1, ITGB3BP, NRIP1, KYNU, IFI44L, NPAS2, SMYD3, PRPF40A, MBD5, ANXA2, AHNAK, CD44, FRMD4A, SFPQ, SUMF1, PPFIBP1, SLC4A7, H1-0, WNT9A, PLOD2,
IFIH1, RUNX1, EIF4G1, BBS9, PTPRM, THADA, OAS3, CTNNA1, CORO1C, PLSCR1, ACER3, ABTB2, PLAT, HIF1A, SYNE1, DAAM1, SON, FHIT, SERBP1, GALNT2, PIBF1, PICALM, VPS26A, CHST11, CREB5,
HPCAL1, NSMCE2, RBBP6, TTC17, SPTAN1, RBFOX1, TDRD7, HNRNPA2B1, EIF2AK2, PRRC2C, KDM5C, FBXL7, UBN1, TASOR, SIK3, NDEL1, MKLN1, TBC1D4, HSPH1, IFIT1, PHF14, CYTH3, SMC1A, DST, ATOSA

Decreased expression (100):
VIM, B2M, FN1, STC1, FTL, HLA-B, NDRG1, GAPDH, SERPINE1, TMSB10, MT2A, COL6A1, SPARC, PTMA, COL1A2, POTEF, RPL35A, RPS6, CEMIP, IFI6, LOXL2, HLA-A, TPM4, PGK1, COL1A1,
MMP14, GNAS, CXCL8, TGFBI, MMP12, CDH13, RPS25, COL6A2, RPL31, RPLP1, TIMP1, ACTG1, P4HA2, S100A6, RPL37A, EML5, TPT1, ITPR1, S100A9, TIMP3, MTSS1, FBN1, RPS21, RFX8, LOC112694756,
PAG1, LRRFIP1, EIF1, SERPINE2, MEF2A, ENO2, EGR1, TMEM158, HLA-C, CLMP, RPL19, ACTR2, IER3, RPS13, ERO1A, BHLHE40, WSB1, RPS19, RPS3, UBC, MMP2, NAP1L1, ARL4C, CTSB, GRB10,
F3, RPL12, APCDD1L, PABPC1, RPL11, RALA, ZC3HAV1, ITGA11, IGFBP3, RPLP2, FBXO11, LMAN1, IFITM3, BTG1, LDHA, DDIT4, DLG1, RPL36, RPS27, RPS12, CTSL, GFPT1, IFITM1, LINC02762, LGALS1
